Organism: Homo sapiens
Source: Harmonizome dataset PerturbAtlas Signatures of Differentially Expressed Genes for Gene Perturbations
Set type: gene perturbation
Association: gene-gene perturbation associations by differential expression of gene A following perturbation of gene B
Measurement: gene expression by RNA-seq

Increased expression (100):
- SRFBP1 (serum response factor binding protein 1)
- CDC14B (cell division cycle 14B)
- PHF10 (PHD finger protein 10)
- TYW1 (tRNA-yW synthesizing protein 1 homolog)
- GJD3 (gap junction protein delta 3)
- ST3GAL6 (ST3 beta-galactoside alpha-2,3-sialyltransferase 6)
- KRR1 (KRR1 small subunit processome component)
- MMACHC (metabolism of cobalamin associated C)
- USP20 (ubiquitin specific peptidase 20)
- SPC24 (SPC24 component of NDC80 kinetochore complex)
- MBNL1 (muscleblind like splicing regulator 1)
- MRNIP (MRN complex interacting protein)
- H4C9 (H4 clustered histone 9)
- FSIP1 (fibrous sheath interacting protein 1)
- PHKG1 (phosphorylase kinase catalytic subunit gamma 1)
- NF1 (neurofibromin 1)
- JMJD8 (jumonji domain containing 8)
- PPP2R3B (protein phosphatase 2 regulatory subunit B''beta)
- ANKRD37 (ankyrin repeat domain 37)
- IQCK (IQ motif containing K)
- KCP (kielin cysteine rich BMP regulator)
- TMEM79 (transmembrane protein 79)
- CEP63 (centrosomal protein 63)
- GABPA (GA binding protein transcription factor subunit alpha)
- AGBL5 (AGBL carboxypeptidase 5)
- FAM228B (family with sequence similarity 228 member B)
- CARHSP1 (calcium regulated heat stable protein 1)
- FUZ (fuzzy planar cell polarity protein)
- CNTD1 (cyclin N-terminal domain containing 1)
- CTNS (cystinosin, lysosomal cystine transporter)
- KCTD2 (potassium channel tetramerization domain containing 2)
- GADD45GIP1 (GADD45G interacting protein 1)
- ARHGEF7 (Rho guanine nucleotide exchange factor 7)
- MPC2 (mitochondrial pyruvate carrier 2)
- FGF2 (fibroblast growth factor 2)
- NUP62 (nucleoporin 62)
- ZNF655 (zinc finger protein 655)
- ZBTB21 (zinc finger and BTB domain containing 21)
- PLD4 (phospholipase D family member 4)
- SNX24 (sorting nexin 24)
- C15orf40 (chromosome 15 open reading frame 40)
- DOK4 (docking protein 4)
- FKBP15 (FKBP prolyl isomerase family member 15)
- CNIH4 (cornichon family member 4)
- CCDC192 (coiled-coil domain containing 192)
- PGF (placental growth factor)
- MMP24 (matrix metallopeptidase 24)
- PTRH2 (peptidyl-tRNA hydrolase 2)
- ZACN (zinc activated ion channel)
- FBXL3 (F-box and leucine rich repeat protein 3)
- HTRA1 (HtrA serine peptidase 1)
- YPEL4 (yippee like 4)
- ATP6V1C2 (ATPase H+ transporting V1 subunit C2)
- SEC16A (SEC16 homolog A, endoplasmic reticulum export factor)
- VEPH1 (ventricular zone expressed PH domain containing 1)
- CIITA (class II major histocompatibility complex transactivator)
- CATSPERH (catsper channel auxiliary subunit eta)
- PPM1E (protein phosphatase, Mg2+/Mn2+ dependent 1E)
- DPAGT1 (dolichyl-phosphate N-acetylglucosaminephosphotransferase 1)
- TATDN1 (TatD DNase domain containing 1)
- MTRFR (mitochondrial translation release factor in rescue)
- ZNF497 (zinc finger protein 497)
- CARD14 (caspase recruitment domain family member 14)
- GFM2 (GTP dependent ribosome recycling factor mitochondrial GFM2)
- PKD2L2 (polycystin 2 like 2, transient receptor potential cation channel)
- SNX22 (sorting nexin 22)
- CRMP1 (collapsin response mediator protein 1)
- B3GALNT2 (beta-1,3-N-acetylgalactosaminyltransferase 2)
- TOR3A (torsin family 3 member A)
- PROX2 (prospero homeobox 2)
- ODAD3 (outer dynein arm docking complex subunit 3)
- SNAP47 (synaptosome associated protein 47)
- CUX2 (cut like homeobox 2)
- MYO7B (myosin VIIB)
- ZNF263 (zinc finger protein 263)
- RNF34 (ring finger protein 34)
- ARL10 (ARF like GTPase 10)
- AKR1C2 (aldo-keto reductase family 1 member C2)
- GOLGA4 (golgin A4)
- SIK2 (salt inducible kinase 2)
- TMEM198 (transmembrane protein 198)
- TTC39A (tetratricopeptide repeat domain 39A)
- JMJD1C (jumonji domain containing 1C)
- POLR3H (RNA polymerase III subunit H)
- CCDC200 (coiled-coil domain containing 200)
- RUVBL1 (RuvB like AAA ATPase 1)
- ZRANB3 (zinc finger RANBP2-type containing 3)
- GRIK1 (glutamate ionotropic receptor kainate type subunit 1)
- SLA2 (Src like adaptor 2)
- HFE (homeostatic iron regulator)
- RABGEF1 (RAB guanine nucleotide exchange factor 1)
- TMEM97 (transmembrane protein 97)
- A1BG (alpha-1-B glycoprotein)
- NUP88 (nucleoporin 88)
- BCL7A (BAF chromatin remodeling complex subunit BCL7A)
- MICA (MHC class I polypeptide-related sequence A)
- SGCE (sarcoglycan epsilon)
- MEIOC (meiosis specific with coiled-coil domain)
- NALCN (sodium leak channel, non-selective)
- C14orf93 (chromosome 14 open reading frame 93)

Decreased expression (100):
HDGFL3, DISP2, ZFP36L2, ARHGEF16, L3MBTL2, PPIL2, BLM, HDLBP, GLYCTK, ADRM1, MPPE1, PRCD, SLC51B, TRIM37, MATCAP2, CCDC85B, GRK5, PRPF40B, SCLT1, INHBC, TYRP1, PKMYT1, ZNF276, SLC4A4, FAM149B1,
ATP5PD, RAP1GAP, CNOT7, STK17A, BUD23, CSNK1D, PTOV1, BRD7, DDIT3, RHOC, CDC42SE1, PDGFRB, RBIS, TMEM258, INHBE, PAQR3, ATXN2, ANGPT4, IKBKG, HPS4, COL1A1, MRPL51, H1-10, C11orf68, MMP17,
CACNA1A, RMP64, TPGS2, MRPS25, POLH, PHKG2, RANGRF, GNG13, TUBA4A, COX20, STAC3, VPS4A, NCOA4, TREH, COX11, IRS1, KLK2, PIAS1, BNIP3L, GLI1, ENOSF1, PIP4K2B, ABI2, HOOK2, DDHD2,
SPTAN1, VTI1B, HACL2, LOC122455342, M6PR, OGG1, LTO1, SKP1, MARS1, AP3M1, ZFYVE16, IGSF10, GLT8D1, ELN, MTERF4, CYREN, FHIP2B, PAK6, PSMD6, GSE1, CENPO, KLC1, CYP27B1, CBX1, MAX

Gene list: Perturb_16980_KO_CD248_SRP402549
KO perturbation targeting CD248 in synovial sarcoma cell SJSA-1 tissue (Study accession: SRP402549) (PerturbAtlas)
